CPC006 HA1E 6H-sid 26681509-88.8
Homo sapiens, Enrichr library LINCS L1000 Chem Pert

Set type: genes differentially expressed after treatment with a drug or compound
Resource: https://clue.io/

Up-regulated or higher (69):
- ADCY2 (adenylate cyclase 2)
- HSPH1 (heat shock protein family H (Hsp110) member 1)
- GPD2 (glycerol-3-phosphate dehydrogenase 2)
- SYNGR3 (synaptogyrin 3)
- EPOR (erythropoietin receptor)
- ACTG1 (actin gamma 1)
- CCL25 (C-C motif chemokine ligand 25)
- CDHR1 (cadherin related family member 1)
- POLD4 (DNA polymerase delta 4, accessory subunit)
- RGS9 (regulator of G protein signaling 9)
- TRIM13 (tripartite motif containing 13)
- DYNC2LI1 (dynein cytoplasmic 2 light intermediate chain 1)
- ARHGAP12 (Rho GTPase activating protein 12)
- DVL1 (dishevelled segment polarity protein 1)
- CGGBP1 (CGG triplet repeat binding protein 1)
- PGAM1 (phosphoglycerate mutase 1)
- CEP83 (centrosomal protein 83)
- SNCA (synuclein alpha)
- DLEC1 (DLEC1 cilia and flagella associated protein)
- PTK2B (protein tyrosine kinase 2 beta)
- PTPRJ (protein tyrosine phosphatase receptor type J)
- INF2 (inverted formin 2)
- CDH3 (cadherin 3)
- ADH5 (alcohol dehydrogenase 5 (class III), chi polypeptide)
- NTRK2 (neurotrophic receptor tyrosine kinase 2)
- GPC1 (glypican 1)
- DNAH9 (dynein axonemal heavy chain 9)
- DNAJB4 (DnaJ heat shock protein family (Hsp40) member B4)
- PHGDH (phosphoglycerate dehydrogenase)
- SMC1A (structural maintenance of chromosomes 1A)
- MAPRE3 (microtubule associated protein RP/EB family member 3)
- KCNJ12 (potassium inwardly rectifying channel subfamily J member 12)
- CDC40 (cell division cycle 40)
- ASRGL1 (asparaginase and isoaspartyl peptidase 1)
- HSD17B11 (hydroxysteroid 17-beta dehydrogenase 11)
- UBE2C (ubiquitin conjugating enzyme E2 C)
- PIGF (phosphatidylinositol glycan anchor biosynthesis class F)
- RBM15B (RNA binding motif protein 15B)
- HDAC6 (histone deacetylase 6)
- KIF5C (kinesin family member 5C)
- BBLN (bublin coiled coil protein)
- FBXO9 (F-box protein 9)
- CEP76 (centrosomal protein 76)
- MELK (maternal embryonic leucine zipper kinase)
- PLCE1 (phospholipase C epsilon 1)
- OAT (ornithine aminotransferase)
- BTF3P11 (basic transcription factor 3 pseudogene 11)
- GRID2 (glutamate ionotropic receptor delta type subunit 2)
- CCHCR1 (coiled-coil alpha-helical rod protein 1)
- C2CD5 (C2 calcium dependent domain containing 5)
- SPICE1 (spindle and centriole associated protein 1)
- DICER1 (dicer 1, ribonuclease III)
- HSP90B1 (heat shock protein 90 beta family member 1)
- ALG12 (ALG12 alpha-1,6-mannosyltransferase)
- GPN2 (GPN-loop GTPase 2)
- NR0B2 (nuclear receptor subfamily 0 group B member 2)
- SIGLEC8 (sialic acid binding Ig like lectin 8)
- DDR1 (discoidin domain receptor tyrosine kinase 1)
- AP2S1 (adaptor related protein complex 2 subunit sigma 1)
- CTF1 (cardiotrophin 1)
- DYRK1B (dual specificity tyrosine phosphorylation regulated kinase 1B)
- CA4 (carbonic anhydrase 4)
- ASPN (asporin)
- IGHM (immunoglobulin heavy constant mu)
- ADAM23 (ADAM metallopeptidase domain 23)
- ABCA4 (ATP binding cassette subfamily A member 4)
- C5 (complement C5)
- ERLIN1 (ER lipid raft associated 1)
- CBLL1 (Cbl proto-oncogene like 1)

Down-regulated or lower (33):
- MAPKAPK2 (MAPK activated protein kinase 2)
- AXIN1 (axin 1)
- MYL9 (myosin light chain 9)
- NR2E3 (nuclear receptor subfamily 2 group E member 3)
- TP53BP1 (tumor protein p53 binding protein 1)
- CADM4 (cell adhesion molecule 4)
- CLEC1B (C-type lectin domain family 1 member B)
- CSGALNACT2 (chondroitin sulfate N-acetylgalactosaminyltransferase 2)
- ALDOA (aldolase, fructose-bisphosphate A)
- DDX3X (DEAD-box helicase 3 X-linked)
- BLMH (bleomycin hydrolase)
- ATF7IP (activating transcription factor 7 interacting protein)
- SPAG7 (sperm associated antigen 7)
- FAM120A (family with sequence similarity 120 member A)
- DLEC1 (DLEC1 cilia and flagella associated protein)
- CACNA1I (calcium voltage-gated channel subunit alpha1 I)
- LPGAT1 (lysophosphatidylglycerol acyltransferase 1)
- NUS1P3 (NUS1 pseudogene 3)
- YRDC (yrdC N6-threonylcarbamoyltransferase domain containing)
- DNAH3 (dynein axonemal heavy chain 3)
- NOP14-AS1 (NOP14 antisense RNA 1)
- CUL4B (cullin 4B)
- GNAI3 (G protein subunit alpha i3)
- ALDH9A1 (aldehyde dehydrogenase 9 family member A1)
- RECK (reversion inducing cysteine rich protein with kazal motifs)
- GTF2E2 (general transcription factor IIE subunit 2)
- L1CAM (L1 cell adhesion molecule)
- SMYD3 (SET and MYND domain containing 3)
- DAXX (death domain associated protein)
- TSKU (tsukushi, small leucine rich proteoglycan)
- DNAJC1 (DnaJ heat shock protein family (Hsp40) member C1)
- DAG1 (dystroglycan 1)
- CHD8 (chromodomain helicase DNA binding protein 8)
